Organism: Homo sapiens
Source: Harmonizome dataset LINCS L1000 CMAP Signatures of Differentially Expressed Genes for Small Molecules
Set type: small molecule perturbation
Association: gene-small molecule associations by differential expression of gene following small molecule perturbation
Measurement: gene expression by L1000 assay

Increased expression (147):
- USP9X (ubiquitin specific peptidase 9 X-linked)
- JARID2 (jumonji and AT-rich interaction domain containing 2)
- ST13 (ST13 Hsp70 interacting protein)
- OGDHL (oxoglutarate dehydrogenase L)
- IGKV4-1 (immunoglobulin kappa variable 4-1)
- COBLL1 (cordon-bleu WH2 repeat protein like 1)
- CRYAB (crystallin alpha B)
- FABP1 (fatty acid binding protein 1)
- KNG1 (kininogen 1)
- DCN (decorin)
- ALDH8A1 (aldehyde dehydrogenase 8 family member A1)
- EIF3F (eukaryotic translation initiation factor 3 subunit F)
- A2M (alpha-2-macroglobulin)
- PTP4A1 (protein tyrosine phosphatase 4A1)
- CITED2 (Cbp/p300 interacting transactivator with ED-rich tail 2)
- PDZK1 (PDZ domain containing 1)
- LAPTM4B (lysosomal protein transmembrane 4 beta)
- JMJD6 (jumonji domain containing 6, arginine demethylase and lysine hydroxylase)
- GAGE3
- TGM2 (transglutaminase 2)
- LOC100272216
- ASPM (assembly factor for spindle microtubules)
- IFITM2 (interferon induced transmembrane protein 2)
- SLC26A2 (solute carrier family 26 member 2)
- OSBPL9 (oxysterol binding protein like 9)
- KRT13 (keratin 13)
- SELENOP (selenoprotein P)
- HSPA2 (heat shock protein family A (Hsp70) member 2)
- RELN (reelin)
- DNAJB9 (DnaJ heat shock protein family (Hsp40) member B9)
- S100P (S100 calcium binding protein P)
- SLC25A4 (solute carrier family 25 member 4)
- HSPA5 (heat shock protein family A (Hsp70) member 5)
- DLK1 (delta like non-canonical Notch ligand 1)
- CXCL12 (C-X-C motif chemokine ligand 12)
- HSP90B1 (heat shock protein 90 beta family member 1)
- CXCL13 (C-X-C motif chemokine ligand 13)
- EGF (epidermal growth factor)
- GPM6B (glycoprotein M6B)
- GOLGB1 (golgin B1)
- TIMP3 (TIMP metallopeptidase inhibitor 3)
- OBSL1 (obscurin like cytoskeletal adaptor 1)
- DNAJB1 (DnaJ heat shock protein family (Hsp40) member B1)
- PLA1A (phospholipase A1 member A)
- TFPI2 (tissue factor pathway inhibitor 2)
- QPRT (quinolinate phosphoribosyltransferase)
- NUCB2 (nucleobindin 2)
- C1QB (complement C1q B chain)
- HSP90AB1 (heat shock protein 90 alpha family class B member 1)
- CA12 (carbonic anhydrase 12)
- DDC (dopa decarboxylase)
- CDH1 (cadherin 1)
- SLC3A1 (solute carrier family 3 member 1)
- TTN (titin)
- HSPB8 (heat shock protein family B (small) member 8)
- MFAP5 (microfibril associated protein 5)
- N4BP2L2 (NEDD4 binding protein 2 like 2)
- ZNF451 (zinc finger protein 451)
- CEACAM7 (CEA cell adhesion molecule 7)
- HSPA8 (heat shock protein family A (Hsp70) member 8)
- FAM13A (family with sequence similarity 13 member A)
- XBP1 (X-box binding protein 1)
- LUM (lumican)
- HSPA6 (heat shock protein family A (Hsp70) member 6)
- IGFBP4 (insulin like growth factor binding protein 4)
- LAMP3 (lysosome associated membrane protein 3)
- HSPA4L (heat shock protein family A (Hsp70) member 4 like)
- ACSM3 (acyl-CoA synthetase medium chain family member 3)
- KIF20A (kinesin family member 20A)
- NDRG1 (N-myc downstream regulated 1)
- 1060P11.3
- FXR1 (FMR1 autosomal homolog 1)
- BNIP3L (BCL2 interacting protein 3 like)
- SLC35A3 (solute carrier family 35 member A3)
- FNBP1 (formin binding protein 1)
- CLEC11A (C-type lectin domain containing 11A)
- MAN2B1 (mannosidase alpha class 2B member 1)
- IGLL3P (immunoglobulin lambda like polypeptide 3, pseudogene)
- RHOBTB3 (Rho related BTB domain containing 3)
- ITPRID2 (ITPR interacting domain containing 2)
- CCNG1 (cyclin G1)
- SPRY1 (sprouty RTK signaling antagonist 1)
- DAB2 (DAB adaptor protein 2)
- FAM8A1 (family with sequence similarity 8 member A1)
- CSRP2 (cysteine and glycine rich protein 2)
- DNASE1L3 (deoxyribonuclease 1L3)
- GPATCH8 (G-patch domain containing 8)
- CPD (carboxypeptidase D)
- HSP90AA1 (heat shock protein 90 alpha family class A member 1)
- ERBB4 (erb-b2 receptor tyrosine kinase 4)
- CYFIP2 (cytoplasmic FMR1 interacting protein 2)
- HSPH1 (heat shock protein family H (Hsp110) member 1)
- ENPP2 (ectonucleotide pyrophosphatase/phosphodiesterase 2)
- SCG5 (secretogranin V)
- TENT5A (terminal nucleotidyltransferase 5A)
- SAT1 (spermidine/spermine N1-acetyltransferase 1)
- AGR2 (anterior gradient 2, protein disulphide isomerase family member)
- LAMB1 (laminin subunit beta 1)
- HAL (histidine ammonia-lyase)
- HSPA1A (heat shock protein family A (Hsp70) member 1A)
- PRAME (PRAME nuclear receptor transcriptional regulator)
- SLC11A2 (solute carrier family 11 member 2)
- RPS26 (ribosomal protein S26)
- AFF1 (ALF transcription elongation factor 1)
- CAP2 (cyclase associated actin cytoskeleton regulatory protein 2)
- BAG3 (BAG cochaperone 3)
- TBC1D8 (TBC1 domain family member 8)
- PRCP (prolylcarboxypeptidase)
- UBXN7 (UBX domain protein 7)
- MFAP4 (microfibril associated protein 4)
- HSPD1 (heat shock protein family D (Hsp60) member 1)
- PVALB (parvalbumin)
- C1S (complement C1s)
- PTN (pleiotrophin)
- RGS2 (regulator of G protein signaling 2)
- MMUT (methylmalonyl-CoA mutase)
- BEX1 (brain expressed X-linked 1)
- ABAT (4-aminobutyrate aminotransferase)
- KIF14 (kinesin family member 14)
- KLHDC10 (kelch domain containing 10)
- AUTS2 (activator of transcription and developmental regulator AUTS2)
- PBLD (phenazine biosynthesis like protein domain containing)
- TMEM176A (transmembrane protein 176A)
- TMT1A (thiol methyltransferase 1A)
- DSP (desmoplakin)
- TXNIP (thioredoxin interacting protein)
- PDCD4 (programmed cell death 4)
- GUSBP11 (GUSB pseudogene 11)
- COBL (cordon-bleu WH2 repeat protein)
- CGA (glycoprotein hormones, alpha polypeptide)
- SEMA3B (semaphorin 3B)
- ANKMY2 (ankyrin repeat and MYND domain containing 2)
- IFITM1 (interferon induced transmembrane protein 1)
- SPRR3 (small proline rich protein 3)
- CRYZ (crystallin zeta)
- EPCAM (epithelial cell adhesion molecule)
- TOB1 (transducer of ERBB2, 1)
- DENND1B (DENN domain containing 1B)
- NBR1 (NBR1 autophagy cargo receptor)
- TOMM34 (translocase of outer mitochondrial membrane 34)
- FOXJ3 (forkhead box J3)
- AKAP9 (A-kinase anchoring protein 9)
- LTA4H (leukotriene A4 hydrolase)
- AZGP1 (alpha-2-glycoprotein 1, zinc-binding)
- CFB (complement factor B)
- SCGB1D2 (secretoglobin family 1D member 2)
- EGFR (epidermal growth factor receptor)

Decreased expression (94):
- ABCB6 (ATP binding cassette subfamily B member 6 (LAN blood group))
- ABHD3 (abhydrolase domain containing 3, phospholipase)
- AMIGO2 (adhesion molecule with Ig like domain 2)
- ANXA5 (annexin A5)
- ARPC1B (actin related protein 2/3 complex subunit 1B)
- ATF3 (activating transcription factor 3)
- BGN (biglycan)
- BHLHE41 (basic helix-loop-helix family member e41)
- CCL5 (C-C motif chemokine ligand 5)
- CCN2 (cellular communication network factor 2)
- CD52 (CD52 molecule)
- CDC25A (cell division cycle 25A)
- CDC45 (cell division cycle 45)
- CHI3L1 (chitinase 3 like 1)
- CKLF (chemokine like factor)
- COL10A1 (collagen type X alpha 1 chain)
- COL11A1 (collagen type XI alpha 1 chain)
- CORO1A (coronin 1A)
- CSGALNACT1 (chondroitin sulfate N-acetylgalactosaminyltransferase 1)
- CXADR (CXADR cell adhesion molecule)
- CXCL8 (C-X-C motif chemokine ligand 8)
- CYP1B1 (cytochrome P450 family 1 subfamily B member 1)
- DCTPP1 (dCTP pyrophosphatase 1)
- DHRS2 (dehydrogenase/reductase 2)
- DSCC1 (DNA replication and sister chromatid cohesion 1)
- DTL (denticleless E3 ubiquitin protein ligase adapter)
- EIF4EBP1 (eukaryotic translation initiation factor 4E binding protein 1)
- EIF5A (eukaryotic translation initiation factor 5A)
- EPB41L4B (erythrocyte membrane protein band 4.1 like 4B)
- EVI2A (ecotropic viral integration site 2A)
- FABP4 (fatty acid binding protein 4)
- FABP5 (fatty acid binding protein 5)
- FILIP1L (filamin A interacting protein 1 like)
- FOSB (FosB proto-oncogene, AP-1 transcription factor subunit)
- FXYD5 (FXYD domain containing ion transport regulator 5)
- FXYD6 (FXYD domain containing ion transport regulator 6)
- GCHFR (GTP cyclohydrolase I feedback regulator)
- ID2 (inhibitor of DNA binding 2)
- ID3 (inhibitor of DNA binding 3)
- IER3 (immediate early response 3)
- IFRD2 (interferon related developmental regulator 2)
- IKBKE (inhibitor of nuclear factor kappa B kinase subunit epsilon)
- INHBA (inhibin subunit beta A)
- INHBB (inhibin subunit beta B)
- JAG1 (jagged canonical Notch ligand 1)
- KLF4 (KLF transcription factor 4)
- KRT7 (keratin 7)
- LGALS1 (galectin 1)
- LMCD1 (LIM and cysteine rich domains 1)
- MMD (monocyte to macrophage differentiation associated)
- MT1X (metallothionein 1X)
- MYBL2 (MYB proto-oncogene like 2)
- NFKBIA (NFKB inhibitor alpha)
- NQO1 (NAD(P)H quinone dehydrogenase 1)
- OSBPL10 (oxysterol binding protein like 10)
- PEA15 (proliferation and apoptosis adaptor protein 15)
- PFKP (phosphofructokinase, platelet)
- PIEZO1 (piezo type mechanosensitive ion channel component 1 (Er blood group))
- PLAU (plasminogen activator, urokinase)
- PLN (phospholamban)
- PMEPA1 (prostate transmembrane protein, androgen induced 1)
- PNP (purine nucleoside phosphorylase)
- POLE2 (DNA polymerase epsilon 2, accessory subunit)
- POLR2I (RNA polymerase II subunit I)
- PRKCD (protein kinase C delta)
- PRSS2 (serine protease 2)
- PXMP2 (peroxisomal membrane protein 2)
- PYCR1 (pyrroline-5-carboxylate reductase 1)
- RELB (RELB proto-oncogene, NF-kB subunit)
- RGCC (regulator of cell cycle)
- RGS13 (regulator of G protein signaling 13)
- S100A9 (S100 calcium binding protein A9)
- SCARB1 (scavenger receptor class B member 1)
- SCD (stearoyl-CoA desaturase)
- SERPINE1 (serpin family E member 1)
- SET (SET nuclear proto-oncogene)
- SLC39A14 (solute carrier family 39 member 14)
- SLC5A6 (solute carrier family 5 member 6)
- SLC7A11 (solute carrier family 7 member 11)
- SMAD7 (SMAD family member 7)
- SORBS3 (sorbin and SH3 domain containing 3)
- SULF1 (sulfatase 1)
- SYNGR3 (synaptogyrin 3)
- TGFBI (transforming growth factor beta induced)
- THBS1 (thrombospondin 1)
- TLE1 (TLE family member 1, transcriptional corepressor)
- TM4SF1 (transmembrane 4 L six family member 1)
- TNFRSF12A (TNF receptor superfamily member 12A)
- TSPAN8 (tetraspanin 8)
- TUBB4B (tubulin beta 4B class IVb)
- VIM (vimentin)
- WTAP (WT1 associated protein)
- WWTR1 (WW domain containing transcription regulator 1)
- YBX3 (Y-box binding protein 3)

Gene list: BRD-A19500257_geldanamycin_SKBR3_24_h_1.11_um
